Taranabant
Homo sapiens, Enrichr library LINCS L1000 Chem Pert Consensus Sigs

Set type: genes differentially expressed after treatment with a drug or compound
Resource: https://maayanlab.cloud/sigcom-lincs/#/Download

Up-regulated or higher (245):
SLPI, DSE, MEST, ID3, DKK1, RECK, TOP2A, C2CD5, S100P, LEPROTL1, EHD3, IFIT1, DSCC1, TIMM17A, IFI27, AMOTL2, TNNT1, PTPN13, PUDP, SCGB2A1, THBS2, TIMM9, HYOU1, DNAAF2, SNX7,
RAB11FIP1, SMARCD3, TIMP1, LACTB2, ZNF544, IKZF1, HOXC6, MGAT2, CELF2, GCLM, PKIA, TENT4A, PDGFRA, ST6GALNAC5, UCP2, HSD17B2, ZBED2, TMPO, OPN3, SNRPG, TAGLN, CD200, SRGN, TBXAS1, TLR4,
TK1, PFDN4, PEG3, AP5M1, GTF3A, TRAM1, ASS1, CALR, CASP10, TEFM, STAB1, SST, SMPDL3A, AMIGO2, PLAC8, RNF115, CHAC1, DUSP12, IL1R1, SH2B2, CNPY3, ZNF22, TM2D3, NXN, DUSP11,
ELOC, FRZB, MRPS28, TMEM243, F2R, PDLIM3, SPON2, TFRC, ZNF160, SLC12A2, HGF, SLC38A1, TFAP2C, SMAD7, ALDH7A1, LY6E, SLC34A2, CLEC3B, MARCO, TAF2, INAVA, FCN3, ETV4, POLG2, LAMP5,
UPK1B, KRT23, PLIN2, MUC4, WASHC5, EXT1, IRF4, BTBD3, OLFML3, RTN2, MUC5B, COLEC11, ZNF217, ISG15, S100A4, ADGRE2, CXCL6, CRIP2, PLAAT3, UPK3B, PHACTR2, SPON1, MAP7, PTS, STC2,
LGALS3BP, IL18, CFD, CLDN3, DMAC2L, VPS72, FBP1, TSPAN13, VPS4B, IMP3, DPYSL2, PRELID3B, CALHM2, DNAJB9, ARHGDIB, DCK, ATP8B1, CLIC5, CDK1, FASTKD3, CNIH1, TXNDC9, PMM2, SFTPB, ZFPM2,
MUC16, IGFBP4, COMMD8, FGA, TMED5, SOCS5, CNIH4, EVI2A, ARHGAP29, PAFAH1B1, PHTF2, KRT7, DNAJC12, DCPH1, PCLAF, AASDHPPT, ZNF586, CRYZ, SOS2, EFHD1, PCNA, SDHD, FAM3C, EEF1A2, DLC1,
CXCL10, EFR3A, CFH, ZCCHC10, TMX1, TGFBR2, EPHA3, MAD2L1, AREG, PSMA3, ACAA2, PDE1A, LGR4, SLC25A32, C7, TMEM70, RAPGEF5, FUT1, MRPL13, CCND1, PTPN3, CGRRF1, PCSK6, PTGIS, NNMT,
TMEM267, ZNF124, PPARG, ZNF329, PDE10A, TSPAN12, MMP10, TM4SF4, CDH11, NPTX2, MBP, NEDD9, ADGRF5, VEZF1, DEPTOR, MMP2, QPRT, GTF2A2, ABHD18, RCAN2, RAB25, ESR1, SUB1, MYRF, THBS1,
MSLN, RYBP, CD58, POLE2, NDNF, BGN, UGT2B15, SLCO4A1, L1CAM, KLK6, SLC25A24, RAB40B, ELK3, LYPLA1, CILP, CP, E2F5, CKAP2, DHRS2, SEC23A

Down-regulated or lower (242):
ABLIM1, ACO2, ADCY2, ADM, AHNAK, AHNAK2, AK4, AKAP12, ALDH1A2, ALDH6A1, ALDOA, AMT, ARG1, ATF3, ATP1A1, ATP6V0E2, AZGP1, BAMBI, BBOX1, BHLHE41, CAPN3, CASC3, CAST, CBX7, CD177,
CD59, CD74, CDK14, CDK5RAP3, CDKN1A, CEBPB, CES1, CFB, CFDP1, CHI3L2, CHIC2, CHL1, CHST2, CIAO3, CIB1, CLCA2, CLCN3, CLDN8, CLTC, CNN3, COCH, COG7, COL4A5, COL9A3, CPA3,
CRAT, CRELD2, CRKL, CRYBG1, CSNK2A2, CSRP1, CXADR, CXCL3, CXCL8, CYBRD1, DDIT4, DENND5A, DIAPH2, DNAJB1, DNAJB2, DNAJC7, DRC9, EFCAB14, EFNB2, EIF5A, ELOVL5, ENO2, EPHA4, F3, FAM171A1,
FGR, FOSL2, FOXC1, FOXN3, FXR1, FZD5, G0S2, GALNT7, GATM, GGA1, GLUL, GNA11, GPC3, GPC4, GPI, GPM6B, GRIA2, GSDMB, HAT1, HK2, HLA-B, HMGCS1, HSPA6, IFI16, IFRD2,
IGFBP5, IL1RN, ITGA6, ITGB3, ITPKB, JUN, KCNJ16, KDM3A, KIF1B, KLF4, KRT1, KRT14, KRT15, KRT16, KRT5, KRT6A, KRT6B, KYNU, LAMP3, LEFTY1, LGALS2, LOX, LPP, LSS, LTA4H,
LTBP1, LTF, LYST, MAF, MAFB, MAP4K4, MAPK13, MBTPS1, MCTP1, MKNK2, MMP9, MSRB2, MT1E, MT1F, MT1G, MT1H, MT1HL1, MT1M, MT1X, MT2A, MXI1, MYO5A, NACC2, NDRG1, NKX3-1,
NOP53, NPIPA1, NUPR1, NUSAP1, ODAM, OLFM4, PAK1, PAN2, PCBP2, PDE8B, PDLIM4, PDZK1IP1, PER3, PFKP, PGAP3, PHLPP1, PI3, PKP1, PLOD2, PLTP, POSTN, PPOX, PPP3CA, PRUNE2, PSMD2,
PTPRF, QDPR, RAD23B, RARRES1, RCN1, RELB, RFNG, RGS1, RHOC, ROBO1, RPS5, S100A7, S100B, SCD, SEC14L2, SERPINA3, SERPINB2, SERPINB3, SERPINB4, SERPINI1, SLC16A1, SLC22A3, SLC22A4, SLC2A1, SLC44A4,
SLC4A4, SLC6A8, SLC7A1, SLC7A11, SNCA, SOD2, SORBS1, SORD, SOX9, SPARCL1, SPINK5, SPINT2, SPP1, SRC, SREBF2, STC1, STEAP1, SVIL, TAL1, TBX3, TCEAL9, TCN1, TKT, TM7SF2, TMEM164,
TNC, TNIK, TPSAB1, TPSB2, TRIB2, TSPAN8, TTC3, TUBB2A, TYMP, UAP1, UCHL1, VEGFA, WWOX, YBX3, ZBTB16, ZC3H12A, ZNF395
